# Vinburnine

Organism: Homo sapiens
Source: Enrichr library LINCS L1000 Chem Pert Consensus Sigs
Set type: genes differentially expressed after treatment with a drug or compound
Resource: https://maayanlab.cloud/sigcom-lincs/#/Download

Up-regulated or higher (245):
ACTA2, ACTN1, ADA2, ADD3, ADM, AIF1, AK4, ALDH3A1, ALDH6A1, ALOX5AP, ANPEP, AOAH, AOC1, APBB2, APOBEC3A, APOBEC3B, APOBEC3G, AQP3, AQP9, ARG1, ARPP19, ATF3, AUTS2, BCL2A1, BPHL,
BPI, BTN3A1, BTN3A2, BTN3A3, C5AR1, CA12, CA2, CALML3, CAP1, CCL4, CCL5, CCNA2, CD2, CD300A, CD59, CD8A, CDA, CEACAM1, CEACAM5, CEACAM6, CEACAM8, CHD7, CHI3L2, CHL1, CLC,
COCH, COG7, COL4A5, CRELD2, CRISP3, CRYL1, CSRP2, CST7, CTBS, CXCL1, CXCL12, CXCL3, CXCL8, DACH1, DCT, DEFA4, DEFB1, DERL2, DIAPH2, DIRAS3, DNASE1L3, DYSF, E2F2, EFNB2, ENPP4,
EPHX1, ERAP2, EREG, F3, FAM107A, FAM162A, FAM171A1, FBXL12, FCGR3B, FCN1, FGF13, FGR, FKBP11, FPR1, GABRA2, GATM, GBP1, GCA, GEM, GGH, GIMAP6, GLIPR1, GPM6B, GPR171, GPR65,
GRIA2, GUCY1A1, GZMA, GZMB, GZMH, HAS2, HAT1, HLA-DRB1, HMGCS2, HMGN5, HPRT1, HSD11B2, IGFBP2, IGFBP5, IKZF1, IL1RN, IL2RB, IL2RG, IL7R, ITK, ITM2A, ITPRID2, JAG1, JMJD6, KLF2,
KRT10, KRT13, KRT14, KRT5, KRT6A, KRT6B, LCP2, LEFTY1, LTBP1, LTF, LY75, LYST, MAGEA3, MAL, MARCKS, MAST3, MCTP1, MDC1, MGAM, MMD, MMP1, MMP12, MMP25, MMP3, MMP8,
MNDA, MS4A3, MYLK, NAMPT, NCOA1, NDRG1, NKX3-1, NPY, NRN1, NRP1, NTRK2, OLFM4, PAK1, PCYOX1L, PDZK1IP1, PDZRN3, PF4, PFKFB3, PFKP, PHF1, PHLDA1, PI3, PIP4K2A, PITX1, PLAT,
PLAUR, PLBD1, PLEKHB1, PMEL, PPBP, PPM1H, PRKACB, PRPF4, PRUNE2, PSMD10, PSRC1, PTX3, RAC2, RALB, RASGRP1, RCAN1, RCBTB2, RCN1, REG1A, RGS1, RHCG, RNF167, RPA3, RPL26L1, RPL36,
RRS1, S100A12, S100A2, S100A7, S100A8, S100A9, S100P, SATB2, SCG5, SELL, SERPINB1, SERPINB2, SLC22A4, SLC4A4, SLC7A7, SPRR1A, SPRR1B, SPRR2B, SPRR3, SRGN, SSBP2, STAB1, STC1, TARBP1, TARP,
TCN1, TENT5A, THBS1, TLR4, TM4SF1, TMEM47, TNC, TPM4, TREM1, TUBB2A, TYRP1, UBL5, UCHL1, UNC119B, WIPF1, ZEB2, ZIC1, ZNF266, ZNF395, ZNF91

Down-regulated or lower (244):
ABCA3 ABHD3 ABLIM1 ACAD8 ACOT9 ADGRG2 ADGRG6 AKAP12 AKR1C1 AKR1C2 ALB ALDH1A1 AMIGO2 ANOS1 ANXA4 APLP2 APOC1 APOD ARG2 ARHGAP44 ARID4B ASPN ASRGL1 ASS1 ATP9A
BAD BLVRA BPIFA1 BTBD3 C3 C4BPA CALR CAMSAP2 CARD10 CASP10 CCN2 CD36 CD55 CEBPA CFH CGA CHGB CHPF CIB2 CILP CNPY3 COMP CPB2 CST6 CTSH
CYP4B1 DDAH1 DESI2 DHRS2 DKK1 DLC1 DNAJA3 DTX4 DUSP5 ECI1 EDRF1 EEF1A2 EFNA1 EFR3A ELOVL2 ENPP1 EPS8 ERBB3 ETNK1 EXOC3 EXPH5 EXT1 EZR FABP4 FAM3C
FASN FBLN1 FBLN2 FGA FGD6 FGFR2 FGG FGL1 FHL1 FILIP1L FIS1 FKBP4 FUT1 GCNT3 GSN GUSB HELLS HMGCS1 HOMER2 HOXB2 HPGD HSD17B2 HSPB8 HYOU1 ICE1
IGF1 INHBB ISLR ISYNA1 ITIH5 KDM6A KRT18 KRT7 KRT8 L1CAM LAMA2 LAMA5 LAP3 LAT2 LBP LGALS3BP LGR4 LPCAT1 LY6E MAOA MED13 MEST MFAP5 MICU2 MMP2
MOCOS MOXD1 MPZL2 MSLN MSMB MTCL1 MTRR MTUS1 MUC5B MX1 MXRA5 MYBPC1 MYL2 MYOF NBEA NDNF NDUFS2 NDUFS6 NIT1 NKX2-1 NNMT NOTCH2NLA NR2F6 NXN OBSL1
OPN3 OSMR OSR2 OXA1L PAFAH1B1 PDCD6 PDGFRL PHACTR2 PIK3C2B PLAAT3 PLAC8 PLCXD1 PLPP2 POLG2 PON3 POR PPIC PPL PRKCZ PRSS8 PTGIS PTPN13 PTPN3 PXDN RABEP2
RAMP1 RAP1GAP2 RBM26 RBPMS RFTN1 RGS13 RGS16 RHBDF1 RNH1 RRAS2 RTN2 RUFY3 SAMD4A SASH1 SCGB1A1 SCGB1D2 SCGB2A1 SEL1L3 SEMA5A SERPINA5 SERPINF1 SFRP4 SFTPB SFTPC SFTPD
SGK1 SKP2 SLC12A7 SLC20A1 SLC25A6 SLC30A1 SLC33A1 SLC34A2 SLC38A1 SLIT2 SNX7 SPON2 SPRED2 SPRY1 SPRY4 SRD5A1 ST6GAL1 ST6GALNAC5 STK39 STS SYT17 TACC2 TENT4A TFRC TGFBR2
THBS2 TIMP1 TIMP3 TM4SF4 TM9SF3 TMED5 TMEM243 TMEM41B TMPRSS3 TMSB15A TNFRSF21 TNNC1 TRIB3 TRIM22 TTC39A TXNDC9 WDR13 ZBED5 ZFPM2
